Organism: Homo sapiens
Source: Enrichr library LINCS L1000 Chem Pert
Set type: genes differentially expressed after treatment with a drug or compound
Resource: https://clue.io/

Up-regulated or higher (165):
ABR, ACTN2, ADCYAP1, AKR1C2, ALDH1B1, ALG12, AMHR2, APAF1, APBA1, APBB2, APEH, APOE, AQP4, ARHGAP28, ARIH1, ASMTL, ATAD2, ATP11B, ATP6V0A2, AURKA, BAP1, BCL7C, BEST2, BICC1, BIRC2,
BMP10, BNIP3, C10orf95, C1orf35, C2CD2L, C5, CA12, CA5BP1, CACNA1D, CACNA1F, CALCRL, CARD8, CASQ2, CBFB, CCDC144A, CCKBR, CCL19, CCL25, CCNA1, CCNA2, CCND2, CD3E, CDKN2A, CDS2, CEP68,
CEP72, CFH, CHD5, CLASP2, CLEC4A, CLU, CNPPD1, CNTN1, COCH, COL18A1, COL1A1, CPN2, CPNE6, CREG1, CRH, CRISP1, CTBP2, CTSS, CXCL10, CXCL11, CXCL3, CYP51A1, DAPK1, DBH, DBNDD1,
DDX52, DECR2, DENND5B, DHRS12, DLGAP1, DMTN, DNAJB1, DNASE1L3, DNMT3L, DPM2, DR1, DSG2, DST, DUSP22, EDNRA, EIF2D, ELP4, EN2, ENSA, EPOR, ERBB3, EXOC7, FBXO24, FRS2, GADD45A,
GALR2, GHR, GNAI2, GNAI3, GRN, GTF2H3, H2AX, HERC6, HFE, HMOX2, HOXB9, HSPH1, IDUA, IKBKB, ITGB4, KAT2B, KCNF1, KCNK10, KIF15, KIR3DL1, LIG3, MAP3K4, MCOLN1, MELK, MIA2,
MPIG6B, MXI1, NAXD, NEU2, NFATC3, NFIB, NOP14-AS1, NRXN2, NSG2, OGFRL1, PACC1, PACSIN3, PAGR1, PLS1, PLXDC1, PLXNA1, POU3F2, PPIG, PRKCQ, PRPF18, RAB3GAP2, RASA1, RELB, RPA2, SDHAF3,
SLC17A7, SLC38A6, SOD2, SPINK2, SRPK3, TBC1D9B, TCP11L1, TEDC2, VCAM1, VWA7, WWC2, YBX1, ZNF586, ZNF91, ZXDB

Down-regulated or lower (166):
AASDHPPT, ABHD4, ABLIM1, ABO, ACSBG1, ACTN2, ACTR2, ACTR5, ADSL, AGK, ALDOC, ALX3, AP1M2, APAF1, APBB2, APC2, APOBEC3G, ARHGAP25, ARHGAP33, ARID4B, ARID5B, ASAH1, ASB1, ASF1A, ASGR1,
ASMT, ATG9A, ATP2A3, ATP2B2, ATP2C1, ATP5MG, ATP6V1D, ATP9A, B3GALT1, B3GNT1, BBIP1, BBS4, BMP5, CABIN1, CACNA1I, CADM4, CAMSAP1, CASP1, CASP3, CBLB, CCDC88A, CCHCR1, CCL5, CCNT2, CD3G,
CD4, CDH3, CDK5RAP3, CEP57, CGA, CGGBP1, CHD3, CISD1, CLCNKB, CLIC3, CMKLR1, CNN3, COA1, COLQ, CPM, CREBBP, CRHR2, CROCC, CSNK1G1, CSPG5, CTRL, CYP4A11, DAXX, DBP, DEGS1,
DHX34, DICER1, DIPK2B, DKK3, DMAC2L, DNAH17, DNAI2, DNAJC4, DOCK6, DPP6, DSCC1, DSP, DTX3, DYRK1B, EDA, EHMT1, EIF2AK1, EIF4A1, ELK4, ENOPH1, EPHA3, ERAP1, ERG28, EYA2, FAM171A1,
FBXO11, FDFT1, FGA, FGFR2, FKBP1A, GAPDH, GNPAT, GNPDA1, GORASP2, GOSR2, GPR161, H2AC16, HADHA, HLA-DMA, HLA-DRA, HLF, HLTF, HNRNPDL, HRC, HRH3, HS3ST3A1, HUNK, ICOS, IFNA14, IFNA2,
IGF2R, JMJD6, KBTBD2, KCNA6, LINC01565, LOC400084, LPGAT1, LRRC15, LYRM1, METRN, MNAT1, MOG, MYO10, NCK2, NOC2L, NOSIP, NPRL3, NUSAP1, OR10J1, OXA1L, P3H2, PCM1, PDE4DIP, PLK1, PRR15L,
RAB3GAP1, RAC2, RFX5, RPAP1, SMNDC1, TMCO1, TMEM97, TRAPPC6A, TRMT5, TSPAN3, TSR3, TUBB6, USP14, VAV3, YRDC, ZNF148

Gene list: CPC013 MCF7 6H-trichostatin a-10.0
